# HSFX1

Organism: Homo sapiens
Source: CM4AI KOLF21J CRISPRi Gene Perturbation Atlas, Harmonizome

Up-regulated genes (220):
HBZ, TBX3, PRELID2, UTS2, KRT80, TACR3, B3GNT5, SLC22A25, GP1BB, SYT5, BOLL, SULF1, CTR9, PHACTR3, SPIN3, GPR20, OLAH, MAN1B1, CCDC7, AK1, TMEM225B, ELOA2, GALNT7, CXCL1, CTXN3,
TAS2R13, RNF17, SCNN1G, ITK, ZNF850, PPP1R1A, UBQLNL, NLRP6, SLC52A1, IGSF21, TGM5, CAMK1D, HSPA6, RNF144B, PALS1, TPRX1, TEAD1, BFSP2, LMBRD2, TTLL13, WNT8B, SLC6A18, SP1, EREG, UGT2B11,
GIPC3, FMOD, SBSN, ATP13A3, ITGAM, MGAM, OR5A1, GC, MYADML2, GCSAM, QNG1, NPFFR1, OSR2, AGAP2, OR9H1, GPR62, PPP1R14D, SH2D1A, H1-6, OOSP4B, NLRP3, ZNF648, TOGARAM2, FAM120A, OR4D9,
DNASE1L2, LINGO2, TNFRSF21, LRG1, NRIP2, PRIMA1, LHFPL7, MYCT1, CMTM2, SPDYE1, C9orf43, DEFB131A, CCR9, SLC6A4, TLR1, CCDC85C, ODAPH, SLC17A3, ASB9, ZNF655, SLCO1C1, ACER1, TM9SF3, CSNK1G2, YIPF7,
SERPINB11, S100A3, OR10G3, CLEC12A, RBBP8NL, SYPL1, HOXD11, AKR1B15, PPEF2, KL, ERVFRD-1, TRERF1, GPR151, HMX3, IRX1, ELFN2, SLC38A3, H2BK1, RASA4, CPB1, PTH, MOBP, KLHL41, GALP, CTDSP2,
TPSG1, NKX2-4, CCDC42, SFTPD, SFT2D1, ARL5C, CNGB1, ZNF441, TRIM29, ACE2, CDK15, TMC2, ANKK1, TMPRSS3, LCN15, IL16, LOC124901449, CHRM4, DSPP, MAST4, BNIP5, DHRS7C, CMPK2, RBM44, FAM180A,
TMEM270, ASAH2, GDF10, PP2D1, PCDHGA12, GOLGA7B, HIC1, C6orf15, CES2, OXT, NANOGNB, POU3F4, SMIM31, PRR23A, SOST, PTPN20, TRADD, ZNF613, SULT2A1, SPINK13, HDIP1, GJD2, RLN3, ENPP6, FGF10,
OSBPL8, SNCA, TMPRSS11D, ABHD16A, MYOM3, AMER2, CD8B2, FOXI2, FMR1NB, GOLGA8K, HECTD1, CACNG3, HAPLN2, PDE1B, MLC1, ASCL2, CSNK2A2IP, NKX2-6, ZNF254, SLC22A11, NPIPB9, ATP4B, FNDC4, GPBP1L1, CELA3B,
MAGEB17, HELZ, TXNIP, PRELID3A, NT5DC4, CYP26C1, PRSS21, SLC25A31, OR1R1, PHKB, NDST4, NMUR1, KLF1, PLK5, BSPH1, NIBAN2, THEMIS, GTF2A1L, CFAP184, GALNT5
